Organism: Homo sapiens
Source: Harmonizome dataset LINCS L1000 CMAP CRISPR Knockout Consensus Signatures
Set type: gene perturbation
Association: gene-gene associations by differential expression of gene A following perturbation of gene B
Measurement: gene expression by L1000 assay

Increased expression (250):
SSBP2, CDCA4, NTS, IKZF1, RPS4Y1, WASHC4, ZBTB18, FASN, ALDH7A1, SRC, IMPA2, TMEM106B, CEP15, HHEX, CLU, FIS1, RAPSN, SCGB2A2, EIF1AY, HELLS, DCXR, GSTM3, RRAGA, KIF20A, RPS5,
INSIG1, NID1, DHCR7, SCGB1D2, PBX1, CCL19, PRIM1, NANOG, TRMT5, SCD, NEK2, PPA2, ACAT2, POLE2, LMNB2, ALCAM, SERPINE2, PFKL, KDM5D, GINS2, FBXO5, RPA3, BANK1, HADHA, RBM3,
SELL, CEP55, ZNF217, PRDX2, HMGB2, PSMA2, LARS1, HMGB3, CDC45, CCNF, HSD17B4, NUDT11, LTB, AKR7A3, HAL, SFRP1, SORD, RANBP1, NPM3, ELOVL6, TIMELESS, SOX9, SERPINB9, MYB, DLGAP5,
KRT1, NEIL3, ASF1B, CKS2, CXCL12, HMGB1, NUP37, CRLF1, SPC25, FSTL1, SLC37A4, FANCG, HPF1, CLEC11A, COPS4, PTTG1, HOXC6, ASPM, KIF4A, SRSF1, ARG1, CIAO3, CHMP6, PTBP1, ITGB3BP,
LGALS13, IMPDH2, MSANTD2, PUF60, ADH5, MAD2L1, LMNB1, CCNA2, HMMR, GATM, KIF11, CANX, PTGER3, ID4, LRIG1, CDC20, KIF18B, GPSM2, STEAP1, MZB1, BEX1, SUN2, TNFAIP8, KANK2, DLK1,
MS4A3, NPY1R, ERG, PSMC3, ANXA5, BSPRY, AKR7A2, FGFR3, ELOVL5, EIF3I, LIN28A, FGFR1, KIF15, NCAPD3, PMEL, LBR, ENO1, DSC1, OIP5, TOX3, TCF3, ARL4A, KYAT3, BTK, CRIP2,
LST1, P4HB, CAV2, ECT2, F2R, LRCH4, GNG11, PTK2, SAP30, CPA3, MCUB, PLEKHF2, TMSB15A, TMPO, TMEM63A, CDCA8, SUV39H1, GBE1, PLAGL1, SLAMF7, ARHGAP19, SLC6A8, EAPP, CD99, ACTB,
CTSG, H1-10, LIG1, ENOPH1, ERCC6L, FTO, MYBL1, RFC5, TNFSF13B, MCM7, FADS1, KRT2, MCM6, CSF2RB, PTP4A2, THEM6, CYB5A, PLS3, MYO5C, RLIG1, BUB1, LORICRIN, H2AX, CIT, DCLK1,
NID2, TOP2A, PRPF4, MCM2, NDC80, PLPP3, SNRNP40, L1TD1, NPAT, BIRC5, PBK, LSM5, PGD, RMI1, THYN1, GZMK, TM9SF3, CLC, CNTNAP2, FCMR, DNAJA3, EVA1B, AKR1B1, CAAP1, NUSAP1,
GLDC, SERPINA1, ZDHHC6, XPO7, PSIP1, PGAM1, ANP32E, SPARC, MARCKSL1, COQ2, PPP3CB, CRYBG1, IGF1, EGLN3, ANKS1B, RUFY3, DNA2, CUL4B, PBX3, CENPF, THY1, GTSE1, TMEM204, RHOB, KCTD3

Decreased expression (249):
GNAS, SLPI, CXCL8, GPRC5A, GPNMB, AQP3, HSPA1A, TNNC1, SIK1, MVP, ASS1, INHBA, ATF3, GADD45A, IFI27, S100A8, PPP1R15A, PTGS2, SGK1, CRYAB, SLN, MAGEA3, EGFL6, SLC2A5, AMDHD2,
CDKN1A, KLF5, TNNT1, HMOX1, FN1, HSPB8, HBEGF, LAMB3, FOLR1, TACSTD2, TNFSF10, ISG15, IL1RN, FOSL2, SERPINB8, GALNT14, MT1M, COG7, NUAK1, H2BC5, GAP43, CADM1, CD163, L1CAM, LIMCH1,
WIPI1, ALOX5AP, EGR1, DES, RND3, MECOM, FOSB, PIEZO2, ADAMTS1, TSPAN1, IFIT1, SH3BGR, ZIC1, KLF6, DHRS2, NRCAM, BCHE, IFI44, DENND1B, ACTG2, C3, TIMM22, SPARCL1, RELB, PROM1,
FOXG1, TNFAIP3, SP100, VSIG4, CTSD, CARMIL1, HEY1, SMPX, IFI6, HSPH1, TPD52L1, HSPB1, POSTN, HTRA1, S100A9, BMP7, CLIC5, PARP12, ANXA3, SPATA20, PRSS23, QPRT, PPFIBP1, DKK3, IFITM1,
RFTN1, SNAP25, AKAP8, MYBPC1, LAMP3, LYPD1, MEIS1, CLTB, SYT17, TIMP3, MSLN, POLDIP2, MYC, MICAL2, CYP4B1, H2BC12, ZNF365, MYL2, MET, ACTN2, CCN3, SPRED2, CD74, MGLL, FHL2,
LAMC2, KLHL41, TCIM, POLR2I, MIR22HG, ID3, TNNC2, PRAME, SFTPD, DNAJC2, CES1, MX1, TUFT1, LRP4, CNTN1, MLLT11, DKK1, KRT7, IFI44L, TSPAN8, KRT19, AK1, CKM, IER5, NEU1,
H1-2, GPX3, HSPA2, PLLP, SNX11, THBS2, S100A10, FABP5, EMX2, CNIH3, ANXA1, MSRB2, NR3C1, FNDC3B, BMP2, CSRP3, MAP1LC3B, KRT13, PAM, PARD3, CEBPB, PIGP, CHGB, RAMP1, CD14,
MYOT, OSBPL10, CYP24A1, ZNF195, IL1RAP, ACTA1, ZYX, CD40, PMAIP1, CSRP1, SPRR3, CD55, IL6, MXRA5, TMEM100, PVR, UPK1B, NR4A2, CLDN7, CXADR, PTPRO, MEN1, KRT5, BCAT1, SEMA3C,
LIMS1, DST, EDN3, HSPA6, COPS7A, UCHL1, PLAUR, LCN2, FABP4, SIRPA, NLRP2, S100A11, ABCC3, MYL1, TSC22D1, H2AC6, RBMS1, RGS4, FHL1, MAGEA12, UCP2, TFPI2, TIPARP, STATH, TENT5A,
TCTA, SLC39A8, RGS13, TMEM41B, ASAP2, CTSB, TGFA, DCHS1, CFB, LYN, PELI1, CLEC5A, RALA, TAC1, SLC1A1, FAM114A1, AHR, C14orf132, CHRNA1, NFE2L1, JUNB, ISG20, NDRG4, NEFM

Set: KCNK5
potassium channel, two pore domain subfamily K, member 5. This gene encodes one of the members of the superfamily of potassium channel proteins containing two pore-forming P domains. The message for this gene is mainly expressed in the cortical distal tubules and collecting ducts of the kidney. The protein is highly sensitive to external pH and this, in combination with its expression pattern, suggests it may play an important role in renal potassium transport. [provided by RefSeq, Jul 2008] (NCBI Entrez Gene Database, 8645)
Link: https://ncbi.nlm.nih.gov/gene/8645
